# Prestwick-559-7462

Organism: Homo sapiens
Source: Harmonizome dataset CMAP Signatures of Differentially Expressed Genes for Small Molecules
Set type: small molecule perturbation
Association: gene-small molecule associations by differential expression of gene following small molecule perturbation
Measurement: gene expression by microarray

Increased expression (97):
DOP1B, MYH6, SPN, CFAP69, MMP16, TTLL5, BIN1, FAM120C, MYL5, ACAD10, CCDC93, PSG11, TF, BCL6, SOCS6, TTC9, LZTS3, BHLHE40, MUC5B, TP53I11, USP7, RNF39, SLC1A4, ALDH3A1, GLS,
IQCK, TGM2, ZHX3, ODAD2, ATN1, USP34, AIM2, ADAP1, FGL1, KSR1, ZNF350, KLHL24, AP4E1, FOXN3, CELA3A, LPIN1, DHX35, GARRE1, HLCS, LIME1, IFNA14, MAFF, FCGR2C, SLC67A1-AS, PCM1,
ETV5, RAB30, EGFL7, SIRPA, VPS9D1, PAX5, INSIG1, CIC, PRG3, CERS4, IFT27, CCDC25, GGT1, CRYBG2, CYTH1, RHPN1-AS1, PIGQ, SH2B3, MXD4, JUN, SH3BP2, DMC1, ZNF695, CHRM5, MLLT10,
IGHG1, TBXA2R, OAS3, STAT5B, PCDHA9, ARHGAP26, PHTF2, ZNF500, QTGAL, TAFAZZIN, ZBTB14, ZNF41, VEGFB, RNF126P1, TEC, FCMR, SNX13, PBXIP1, SPTBN1, WDTC1, RECQL4, DAAM2

Decreased expression (97):
- AARSD1 (alanyl-tRNA synthetase domain containing 1)
- AEN (apoptosis enhancing nuclease)
- ARFGAP1 (ARF GTPase activating protein 1)
- ATAD3A (ATPase family AAA domain containing 3A)
- AZI2 (5-azacytidine induced 2)
- BCL9 (BCL9 transcription coactivator)
- BRIX1 (biogenesis of ribosomes BRX1)
- CARD8 (caspase recruitment domain family member 8)
- CCNO (cyclin O)
- CCZ1B (CCZ1B vacuolar protein trafficking and biogenesis associated)
- CENPT (centromere protein T)
- CEP85 (centrosomal protein 85)
- CHEK2 (checkpoint kinase 2)
- CHMP6 (charged multivesicular body protein 6)
- CISH (cytokine inducible SH2 containing protein)
- CLPB (ClpB family mitochondrial disaggregase)
- CLSPN (claspin)
- DDIT3 (DNA damage inducible transcript 3)
- DMXL1 (Dmx like 1)
- DSN1 (DSN1 component of MIS12 kinetochore complex)
- EMSY (EMSY transcriptional repressor, BRCA2 interacting)
- ENTPD7 (ectonucleoside triphosphate diphosphohydrolase 7)
- ERCC4 (ERCC excision repair 4, endonuclease catalytic subunit)
- ERI3 (ERI1 exoribonuclease family member 3)
- FKBP5 (FKBP prolyl isomerase 5)
- GAB2 (GRB2 associated binding protein 2)
- GCHFR (GTP cyclohydrolase I feedback regulator)
- GLB1L2 (galactosidase beta 1 like 2)
- GPATCH3 (G-patch domain containing 3)
- GTPBP2 (GTP binding protein 2)
- GUF1 (GTP binding elongation factor GUF1)
- H2AC17 (H2A clustered histone 17)
- HAUS6 (HAUS augmin like complex subunit 6)
- HDAC4 (histone deacetylase 4)
- HECA (HECA ribonucleoprotein granule regulator)
- IKZF5 (IKAROS family zinc finger 5)
- IRF7 (interferon regulatory factor 7)
- ITPKC (inositol-trisphosphate 3-kinase C)
- KCNF1 (potassium voltage-gated channel modifier subfamily F member 1)
- KCTD15 (potassium channel tetramerization domain containing 15)
- KMT5A (lysine methyltransferase 5A)
- LCP1 (lymphocyte cytosolic protein 1)
- LIMA1 (LIM domain and actin binding 1)
- LRP3 (LDL receptor related protein 3)
- LYPD1 (LY6/PLAUR domain containing 1)
- MAD2L1BP (MAD2L1 binding protein)
- MAGOHB (mago homolog B, exon junction complex subunit)
- MEIS1 (Meis homeobox 1)
- METTL2B (methyltransferase 2B, tRNA N3-cytidine)
- MITF (melanocyte inducing transcription factor)
- MORC3 (MORC family CW-type zinc finger 3)
- MTRF1 (mitochondrial translation release factor 1)
- MXD3 (MAX dimerization protein 3)
- NCS1 (neuronal calcium sensor 1)
- NHLRC2 (NHL repeat containing 2)
- NT5DC3 (5'-nucleotidase domain containing 3)
- NUP42 (nucleoporin 42)
- NUP58 (nucleoporin 58)
- OSGEPL1 (O-sialoglycoprotein endopeptidase like 1)
- OSMR (oncostatin M receptor)
- OXTR (oxytocin receptor)
- PADI2 (peptidyl arginine deiminase 2)
- PAQR3 (progestin and adipoQ receptor family member 3)
- PARD6A (par-6 family cell polarity regulator alpha)
- PCNX4 (pecanex 4)
- PDZRN3 (PDZ domain containing ring finger 3)
- PLA2G12A (phospholipase A2 group XIIA)
- PPP3R1 (protein phosphatase 3 regulatory subunit B, alpha)
- PPP4R3B (protein phosphatase 4 regulatory subunit 3B)
- RBL1 (RB transcriptional corepressor like 1)
- RCOR3 (REST corepressor 3)
- RPAP1 (RNA polymerase II associated protein 1)
- SARS2 (seryl-tRNA synthetase 2, mitochondrial)
- SGTA (small glutamine rich tetratricopeptide repeat co-chaperone alpha)
- SIRAL2 (SIR2 antiphage like 2)
- SLC16A2 (solute carrier family 16 member 2)
- SMG1 (SMG1 nonsense mediated mRNA decay associated PI3K related kinase)
- SNORA21 (small nucleolar RNA, H/ACA box 21)
- STBD1 (starch binding domain 1)
- TMEM165 (transmembrane protein 165)
- TPTE (transmembrane phosphatase with tensin homology)
- TRAPPC14 (trafficking protein particle complex subunit 14)
- TRIM25 (tripartite motif containing 25)
- TRMT2A (tRNA methyltransferase 2A)
- TTC23 (tetratricopeptide repeat domain 23)
- TTC33 (tetratricopeptide repeat domain 33)
- TTC4 (tetratricopeptide repeat domain 4)
- VPS39 (VPS39 subunit of HOPS complex)
- VWA1 (von Willebrand factor A domain containing 1)
- ZC3H3 (zinc finger CCCH-type containing 3)
- ZDHHC18 (zDHHC palmitoyltransferase 18)
- ZNF226 (zinc finger protein 226)
- ZNF32 (zinc finger protein 32)
- ZNF586 (zinc finger protein 586)
- ZNF623 (zinc finger protein 623)
- ZNF787 (zinc finger protein 787)
- ZXDC (ZXD family zinc finger C)
